Gene list: Macitentan_NCI-H661
Species: Homo sapiens
Database: Harmonizome dataset Tahoe Therapeutics Tahoe 100M Perturbation Atlas
Description: Macitentan perturbation in NCI-H661 cell line (Tahoe Therapeutics)
Set type: drug perturbation
Association: gene-drug perturbation associations by differential expression of gene following drug perturbation
Measurement: gene expression by RNA-seq

Increased expression (100):
HSP90B1, HSP90AA1, TSC22D2, HDAC9, YWHAE, ANKRD33B, FNDC3B, KDM3A, HNRNPA2B1, ITGAV, ADAM9, HSP90AB1, HNRNPU, PDIA6, SF3B1, CALR, EMP1, SUPT5H, THBS1, APLP2, YES1, NOP58, TRA2A, SPAG9, EEF1A1,
STAG2, PDIA3, NTM, HNRNPDL, MACF1, NPM1, SFPQ, SET, SFRP4, UPP1, FAM171B, ACSL3, NCKAP1, SNAPC1, NACA, EEF2, HYCC1, MATR3, ZEB2, HNRNPH1, USP9X, CTNNB1, DSCAM, HNRNPM, ITSN2,
MYO10, ZFAND3, RAB1A, HNRNPA1, SLC2A3, CHD1, HSPD1, HNRNPR, NUP153, HNRNPC, PRPF8, RPL3, RBM39, PRKDC, RERE, NRG1, RLIM, COL3A1, HNRNPH3, LAMC1, ANKRD17, DNAJC5, PTMA, SRP54, PRTG,
RTN4, MB21D2, HIF1A, KMT2E, B4GALT5, KMT2C, PGAP1, XPO1, MAP4K4, EIF4B, SAMD4A, FUS, GOLPH3, COL11A1, HSPA9, RPL21, GOLGA4, PUM1, KDM6A, BZW1, YWHAG, TARS1, OSBPL9, RAD23B, ZC3HAV1

Decreased expression (100):
- ERBB4 (erb-b2 receptor tyrosine kinase 4)
- CADM2 (cell adhesion molecule 2)
- TENM3 (teneurin transmembrane protein 3)
- CDH10 (cadherin 10)
- FOXP2 (forkhead box P2)
- NPAS3 (neuronal PAS domain protein 3)
- ARL6IP1 (ARL6 interacting reticulophagy regulator 1)
- G2E3 (G2/M-phase specific E3 ubiquitin protein ligase)
- GPC3 (glypican 3)
- PCDH9 (protocadherin 9)
- MEIS2 (Meis homeobox 2)
- HMGA2 (high mobility group AT-hook 2)
- TMSB10 (thymosin beta 10)
- BPTF (bromodomain PHD finger transcription factor)
- DPYD (dihydropyrimidine dehydrogenase)
- DST (dystonin)
- ZFPM2 (zinc finger protein, FOG family member 2)
- VCL (vinculin)
- FAM177A1 (family with sequence similarity 177 member A1)
- DCBLD2 (discoidin, CUB and LCCL domain containing 2)
- NBEAL1 (neurobeachin like 1)
- GNB1 (G protein subunit beta 1)
- PBX3 (PBX homeobox 3)
- LOC112694756 (uncharaterized LOC112694756)
- RALGAPA1 (Ral GTPase activating protein catalytic subunit alpha 1)
- NFE2L2 (NFE2 like bZIP transcription factor 2)
- PABPC1 (poly(A) binding protein cytoplasmic 1)
- ADGRL2 (adhesion G protein-coupled receptor L2)
- ZNF385D (zinc finger protein 385D)
- ZC3H12B (zinc finger CCCH-type containing 12B)
- GREB1L (GREB1 like retinoic acid receptor coactivator)
- RPLP1 (ribosomal protein lateral stalk subunit P1)
- HDAC8 (histone deacetylase 8)
- PLEKHG1 (pleckstrin homology and RhoGEF domain containing G1)
- ANKIB1 (ankyrin repeat and IBR domain containing 1)
- TAS2R14 (taste 2 receptor member 14)
- GAPDH (glyceraldehyde-3-phosphate dehydrogenase)
- NRXN1 (neurexin 1)
- SLC25A5 (solute carrier family 25 member 5)
- DMD (dystrophin)
- TPX2 (TPX2 microtubule nucleation factor)
- GULP1 (GULP PTB domain containing engulfment adaptor 1)
- ECT2 (epithelial cell transforming 2)
- KIF4A (kinesin family member 4A)
- GNAS (GNAS complex locus)
- MIB1 (MIB E3 ubiquitin protein ligase 1)
- SYT1 (synaptotagmin 1)
- SGO2 (shugoshin 2)
- RBMS3 (RNA binding motif single stranded interacting protein 3)
- MBNL1 (muscleblind like splicing regulator 1)
- FER (FER tyrosine kinase)
- STRN3 (striatin 3)
- CENPE (centromere protein E)
- AHNAK (AHNAK nucleoprotein)
- FBXL17 (F-box and leucine rich repeat protein 17)
- BAZ2B (bromodomain adjacent to zinc finger domain 2B)
- RPL35A (ribosomal protein L35a)
- VDAC1 (voltage dependent anion channel 1)
- PACS1 (phosphofurin acidic cluster sorting protein 1)
- LRMDA (leucine rich melanocyte differentiation associated)
- PROS1 (protein S)
- ARID4B (AT-rich interaction domain 4B)
- MACROD2 (mono-ADP ribosylhydrolase 2)
- ARHGAP15 (Rho GTPase activating protein 15)
- MPZL1 (myelin protein zero like 1)
- TBL1X (transducin beta like 1 X-linked)
- DDAH1 (dimethylarginine dimethylaminohydrolase 1)
- LIN28B (lin-28 RNA binding posttranscriptional regulator B)
- RABGAP1L (RAB GTPase activating protein 1 like)
- RPL37 (ribosomal protein L37)
- RAB3GAP2 (RAB3 GTPase activating non-catalytic protein subunit 2)
- ERC1 (ELKS/RAB6-interacting/CAST family member 1)
- ARID1B (AT-rich interaction domain 1B)
- USH2A (usherin)
- COLGALT2 (collagen beta(1-O)galactosyltransferase 2)
- ZSWIM6 (zinc finger SWIM-type containing 6)
- ZNF638 (zinc finger protein 638)
- SOX5 (SRY-box transcription factor 5)
- NFIA (nuclear factor I A)
- KLC1 (kinesin light chain 1)
- ATP2B4 (ATPase plasma membrane Ca2+ transporting 4)
- TEAD1 (TEA domain transcription factor 1)
- ACTG1 (actin gamma 1)
- RAB3GAP1 (RAB3 GTPase activating protein catalytic subunit 1)
- TXNRD1 (thioredoxin reductase 1)
- TPTE (transmembrane phosphatase with tensin homology)
- VPS13B (vacuolar protein sorting 13 homolog B)
- WDR26 (WD repeat domain 26)
- CAMKMT (calmodulin-lysine N-methyltransferase)
- RHOBTB3 (Rho related BTB domain containing 3)
- ZBTB20 (zinc finger and BTB domain containing 20)
- CREB1 (cAMP responsive element binding protein 1)
- CRISPLD1 (cysteine rich secretory protein LCCL domain containing 1)
- CDKAL1 (CDKAL1 threonylcarbamoyladenosine tRNA methylthiotransferase)
- SIK2 (salt inducible kinase 2)
- N4BP2L2 (NEDD4 binding protein 2 like 2)
- PCDH7 (protocadherin 7)
- WDR70 (WD repeat domain 70)
- BACH2 (BACH transcriptional regulator 2)
- NCAM2 (neural cell adhesion molecule 2)
